LJP009 HCC515 24H-ALW-II-38-3-10
Homo sapiens, Enrichr library LINCS L1000 Chem Pert

Set type: genes differentially expressed after treatment with a drug or compound
Resource: https://clue.io/

Up-regulated or higher (53):
ACTA1 ACTN2 ADGRF5 AIM2 CCN2 CKM DES DUSP5 EXOSC4 FOSL1 FUT8 HBEGF ICAM2 KLF2 KRT19 LAMC2 LY6D MEF2C MGP MYBPC1 MYL1 MYL2 NEB NR4A2 PNMA2
PTP4A3 RCAN2 RETREG1 RHOB RPL38 RPS11 SAMD4A SPINT2 SPRY1 SRGN STC1 STX1A SUB1 SVIL SYNM TARBP1 TBX2 TGM2 TNFSF10 TNNC1 TNNC2 TNNT1 TSC22D3 TSPAN7 TTN
TWIST1 UGCG VEGFA

Down-regulated or lower (48):
- ALB (albumin)
- ALDOB (aldolase, fructose-bisphosphate B)
- ATP2A3 (ATPase sarcoplasmic/endoplasmic reticulum Ca2+ transporting 3)
- CFB (complement factor B)
- CILP (cartilage intermediate layer protein)
- COL8A2 (collagen type VIII alpha 2 chain)
- CPA3 (carboxypeptidase A3)
- CRISPLD2 (cysteine rich secretory protein LCCL domain containing 2)
- DPYSL3 (dihydropyrimidinase like 3)
- F5 (coagulation factor V)
- GATAD2A (GATA zinc finger domain containing 2A)
- GC (GC vitamin D binding protein)
- GPNMB (glycoprotein nmb)
- HGD (homogentisate 1,2-dioxygenase)
- HNRNPC (heterogeneous nuclear ribonucleoprotein C)
- HRG (histidine rich glycoprotein)
- HSD17B11 (hydroxysteroid 17-beta dehydrogenase 11)
- HSD17B6 (hydroxysteroid 17-beta dehydrogenase 6)
- HSPA1A (heat shock protein family A (Hsp70) member 1A)
- HSPD1 (heat shock protein family D (Hsp60) member 1)
- IFRD2 (interferon related developmental regulator 2)
- IGFBP3 (insulin like growth factor binding protein 3)
- IL1RN (interleukin 1 receptor antagonist)
- LEF1 (lymphoid enhancer binding factor 1)
- LRRC15 (leucine rich repeat containing 15)
- LYZ (lysozyme)
- MAP4K4 (mitogen-activated protein kinase kinase kinase kinase 4)
- PDCD4 (programmed cell death 4)
- PDIA3 (protein disulfide isomerase family A member 3)
- PELI1 (pellino E3 ubiquitin protein ligase 1)
- PLAAT4 (phospholipase A and acyltransferase 4)
- RPL22 (ribosomal protein L22)
- RPS4Y1 (ribosomal protein S4 Y-linked 1)
- S100A10 (S100 calcium binding protein A10)
- S100P (S100 calcium binding protein P)
- SCD (stearoyl-CoA desaturase)
- SERPINA1 (serpin family A member 1)
- SLC7A11 (solute carrier family 7 member 11)
- SPARC (secreted protein acidic and cysteine rich)
- TMEM97 (transmembrane protein 97)
- TRBC1 (T cell receptor beta constant 1)
- UCP2 (uncoupling protein 2)
- UGT2B28 (UDP glucuronosyltransferase family 2 member B28)
- VAMP1 (vesicle associated membrane protein 1)
- VDAC1 (voltage dependent anion channel 1)
- VTCN1 (V-set domain containing T cell activation inhibitor 1)
- XPNPEP1 (X-prolyl aminopeptidase 1)
- ZIC1 (Zic family zinc finger 1)
